# Convergence Cockayne Rrna Nucleolin GSE122736 2

Organism: Homo sapiens
Source: Enrichr library RNAseq Automatic GEO Signatures Human
Set type: genes differentially expressed between conditions of a GEO RNA-seq study

Up-regulated or higher (250):
AACS ABAT ABCC4 AC004231.7 ACAD8 ACAP2 AEN AFDN AGMO AGTPBP1 ALAD ANAPC4 ANGPTL2 ANKRD2 ANKS6 AP3S2 APLP2 ARFIP1 ARHGAP32 ARHGDIB ARHGEF12 ARHGEF7 ARID3A ARPC5L ATF7IP
ATG16L1 ATP11A ATP6V1B2 ATP6V1G1 BIN3 BRINP3 C4orf46 CACNA1A CAMSAP2 CCDC144NL CCNA2 CD36 CDC16 CDK5RAP2 CDKN1B CH507-9B2.1 CHMP1A CLN5 CNTRL COL7A1 COMMD6 COPB1 CORO1B CPA4 CRAT
CRTC3 CSRP1 CUL4A DCUN1D2 DDX47 DERA DHODH DHX15 DIS3 DLC1 DLGAP4 DMD DOCK9 DPM2 DRAM1 DUSP16 DUSP8 DYSF EDIL3 EI24 EMP1 ENG EOGT ERBB4 ETFDH
ETS1 EXOSC9 FAM234B FANCI FBXL3 FBXW7 FGF13 FKBP15 FNIP2 FOXL2 FOXP1 FPGS FSTL5 FURIN FYRD1 GAPVD1 GAS6 GATB GATD3 GLRB GRAMD1B GRB10 H2AJ HCN2 HDHD3
HSPA12A IL32 INIP IQGAP1 ITPKB JAM3 KHDRBS3 KIF14 KIF21A KIF21B LIG4 LMO7 LRP4 LSG1 MAGEA12 MAGEA3 MAN2A2 MAPKAP1 MESD METTL14 MND1 MON1B MRPL50P1 MTCH1 MTUS1
NANS NCAPD3 NCBP1 NCBP2 NDFIP2 NDUFA8 NEK6 NFRKB NIBAN2 NLRP1 NMB NPR2 NRGN OLFML2A PAGE2 PALM2AKAP2 PARP14 PBX3 PCLO PDE3A PDGFC PFKP PGM2 PHF19 PIP4P1
PLRG1 PNP POLE3 POMT1 POU2F2 PPID PPP1R2 PPP6C PRC1 PRPF4 PSMB7 PSMD5 PTPRB PWP2 RAB14 RABGAP1 RAD23B RAD50 RAPGEF2 RASA3 RBM18 RBM26 RBPJ RC3H2 RECQL
RFC1 RFWD3 RHBDL3 RNASEH1P1 ROBO3 RP11-382A20.3 RPL35 RPUSD4 RUBCN SATB1 SEC14L1 SEC24D SEC61B SFMBT2 SIRAL1 SLAIN2 SLC9D1 SLCO1B3 SLCO3A1 SMIM20 SNAP23 SNX19 SPA17 SPATA31A7 SRPRA
ST3GAL4 STIM2 STRAP STT3A STXBP1 STXBP2 SYNGR1 SYNPO2 TBCEL TBX15 TENM2 TGFB2 THYN1 TIMM17A TLL1 TMEM131L TMEM184C TMEM218 TMEM33 TNC TP53INP2 TPP2 TRAM1L1 TRIM13 TRIM2
TRIM32 TRIM8 TTC5 TUBGCP3 TUT7 UBBP4 UBE2N UNC45A UPF3A USP40 VAMP2 VAMP5 VPS26B WBP11 WDFY2 WDR73 WNT5B WWP2 ZBTB10 ZBTB44 ZCCHC4 ZDHHC23 ZFPM2 ZMYND11 ZNF281

Down-regulated or lower (250):
RASL10B, CGRRF1, LGALS3, SYNE2, CAP2, BNIP3, UGT2B7, PTGER2, ETNK2, ELOVL7, RAB15, TXNDC16, PTGER3, PSMC6, GPI, GABPA, SLC39A9, MCC, DTNA, P4HA1, AGAP1, FNTB, SLC39A8, RDH11, TRHDE,
SIK1, EFNB2, PPL, ACOT2, GRK2, PGRMC2, SCG2, GPHN, TUBB6, PLK4, KDM2A, PBX1, IMPDH1, GPR137C, ZNF239, ANKRD50, HMGN3, BAHCC1, NNT, BDKRB1, TTC28, EIF2S1, CPM, FOXF1, MARCKSL1,
ZBTB1, SMARCA5, MARK3, DCAF5, CA9, HACD2, KCNK2, HTATIP2, OTUD4, PDZRN3, NAA30, PRKCZ, ARNT2, ADGRL2, ANO4, TPI1, NXN, DYNC1H1, TMPRSS15, BRF1, COL4A2, PTPN13, COL3A1, SSTR1, COL4A1,
CHURC1, FUT8, PPM1A, AP5M1, UNC93B1, SOX13, PPP2R5C, TIMP3, SLC2A10, PSMA3, SLC38A6, SLC22A17, SETD7, ABCE1, DIPK2A, EFNA5, SGPP1, LRRC7, GNPNAT1, COL12A1, ARMCX2, STK32B, NRIP1, XKR4, EXOC5,
DAAM1, TPBG, SBSPON, MAGEF1, TRMT5, LMAN1, IAH1, MAX, PIGH, C1S, COL6A3, MAPKAPK2, ELK4, SNTB1, NUPR1, AKT1, GREB1L, FBXO34, GALNT16, CSMD3, TMEM185B, GRIK2, COL18A1, PACS2, UGT2A3,
ZFYVE26, ATP6V1D, BOK, COL6A6, CA8, EXD2, KTN1, STYX, ERGIC2, ERCC6, VAPA, PLEKHA6, POSTN, HDLBP, PCNX4, APP, SDC2, BBS5, HSPA13, ACTR10, RNF144A, C14orf132, RABAC1, TNFAIP2, H1-2,
CEP170B, H2AC6, ITGA11, TNFRSF21, RORB, ITM2A, CNIH1, LUM, COL6A2, SIVA1, NUCKS1, RAB29, RWDD2B, MAGEA1, C1R, NAA15, FLRT3, SLC6A15, DCN, RAB3IL1, TBC1D16, CDKN3, LAMA3, RCAN3, FAM133A,
CACNG4, PAPSS2, SLC41A1, CAPG, WDHD1, TRPC4, ADARB1, SEH1L, CCDC91, VTI1B, PALS1, MATN3, ATP6AP1, SERPINH1, PMP22, PTPRF, GSTM3, LY6E, SLC38A1, BTBD6, PGK1, MTHFD1, HIF1A, RCOR1, CDH11,
SPOCK1, ROR2, AIFM2, RAI2, H4C8, C21orf91, ATP5PF, JKAMP, MSL3B, LRP1B, INPP4B, ICAM5, ERO1A, FBLIM1, DLGAP5, USP16, C12orf57, BMP4, CLEC2B, ALDOC, SIX1, MIMS1, PERP, KIAA0586, GMFB,
PTGFR, FERMT2, SEMA4D, LTBR, CH507-9B2.3, EVI2A, UGT2B27P, FAHD2B, CH507-9B2.5, ACTN1, ELFN2, P3H2, PPP2R5E, SUSD5, ADGRF4, LYN, BCHE, GPRIN1, ERH, MAPK1IP1L, SOCS4, EPHA4, AHNAK2, MYEF2, DDHD1

Study: GSE122736
